butoconazole
Homo sapiens, Harmonizome dataset LINCS L1000 CMAP Chemical Perturbation Consensus Signatures

Set type: small molecule perturbation
Association: gene-small molecule associations by differential expression of gene following small molecule perturbation
Measurement: gene expression by L1000 assay

Increased expression (1):
GAPDH
